# BRD-A18328003_GDC-0980_HT29_24_h_1.11_um

Organism: Homo sapiens
Source: Harmonizome dataset LINCS L1000 CMAP Signatures of Differentially Expressed Genes for Small Molecules
Set type: small molecule perturbation
Association: gene-small molecule associations by differential expression of gene following small molecule perturbation
Measurement: gene expression by L1000 assay

Increased expression (167):
ZBTB10, BNIP3L, PLSCR4, 1060P11.3, FAXDC2, CDKN1C, QPCT, SEMA6A, PLAAT3, KRT23, MGLL, SEL1L3, ALDH5A1, CTSA, USH1C, WDR45, YPEL5, SLC35E2B, MTMR11, POLR1D, DDAH2, SLC1A1, PLCB4, ANKRD10, STXBP1,
IRF7, NDRG1, WIPI1, GULP1, CCN2, CRIP1, SCGB2A1, GRAMD1C, ADIRF, ARMCX1, RPL31, CLIC5, CDH17, GOLGA8H, TXNIP, ALDH2, ERBB3, RAB40B, TRIB2, PSMB8, KLHL24, CACNA1D, TANK, ISG20, ASAH1,
PBLD, IFI6, RSRP1, AMIGO2, ZNF277, SLC67A1, MXI1, ZNF83, CDK19, LETMD1, MVP, BTG1, MFAP5, NEBL, SLC25A6, DYNLT3, C1RL, CCNG1, DEPTOR, ATP9A, PRUNE2, HSD17B11, EIF2S3, ANKRD36B, TFPI2,
FOXN3, GOLGA8A, WDTC1, PBXIP1, PDGFC, GOLGA8B, SPINK1, TOX, SCGB1D2, HERC6, EIF4B, SH3YL1, DACH1, FOXO4, TPP1, IFITM1, WLS, H2AC25, TSPAN8, BEX4, BAZ2B, TRIM2, IRS2, SLC3A1, MAFF,
TNFRSF11B, EDN1, FKBP1B, TMSB15A, GSDMB, CALCOCO1, NOP53, FSTL1, GATM, POLD4, GLS, ISG15, DEFB1, PCK1, TRAM1, TIMP1, SLC44A4, ABCC3, TMPRSS3, DKK3, CCNG2, ANXA4, HLA-E, IDS, ORAI3,
GABARAPL1, PDCD4, CFI, CAMK2N1, ABLIM1, PIK3IP1, MAGED2, ZFPM2, LGALS3, OGT, AKR1C3, LGALS8, SYF2, SCNN1A, SNHG32, ICA1, CHGB, IFI27, NMRK1, ERBB2, IFI44L, SEMA3C, HEPH, IGBP1, BEX1,
RAP1GAP, GSTT1, CRISP3, PPFIBP2, SELENOP, KDM3A, TRIB1, OPTN, BHLHE41, GPR137B, EFNA1, PROM1, LY75, N4BP2L2, GOLGB1, ENPP4, RPS4Y1

Decreased expression (99):
- ADORA2B (adenosine A2b receptor)
- ANP32E (acidic nuclear phosphoprotein 32 family member E)
- AURKA (aurora kinase A)
- AURKB (aurora kinase B)
- BIRC5 (baculoviral IAP repeat containing 5)
- BOP1 (BOP1 ribosomal biogenesis factor)
- BUB1 (BUB1 mitotic checkpoint serine/threonine kinase)
- CCDC86 (coiled-coil domain containing 86)
- CCNA2 (cyclin A2)
- CCNB2 (cyclin B2)
- CDC20 (cell division cycle 20)
- CDC25A (cell division cycle 25A)
- CDC45 (cell division cycle 45)
- CDC6 (cell division cycle 6)
- CDK1 (cyclin dependent kinase 1)
- CDKN3 (cyclin dependent kinase inhibitor 3)
- CENPA (centromere protein A)
- CENPU (centromere protein U)
- CEP55 (centrosomal protein 55)
- CHEK2 (checkpoint kinase 2)
- CIT (citron rho-interacting serine/threonine kinase)
- CKS1B (CDC28 protein kinase regulatory subunit 1B)
- CKS2 (CDC28 protein kinase regulatory subunit 2)
- COL4A6 (collagen type IV alpha 6 chain)
- COTL1 (coactosin like F-actin binding protein 1)
- DBF4 (DBF4-CDC7 kinase regulatory subunit)
- DDX39A (DExD-box helicase 39A)
- DLGAP5 (DLG associated protein 5)
- DTL (denticleless E3 ubiquitin protein ligase adapter)
- EMP3 (epithelial membrane protein 3 (MAM blood group))
- FAH (fumarylacetoacetate hydrolase)
- FEN1 (flap structure-specific endonuclease 1)
- FOSL1 (FOS like 1, AP-1 transcription factor subunit)
- FOXM1 (forkhead box M1)
- GAL (galanin and GMAP prepropeptide)
- GCLM (glutamate-cysteine ligase modifier subunit)
- GINS1 (GINS complex subunit 1)
- GINS2 (GINS complex subunit 2)
- H2AX (H2A.X variant histone)
- HPRT1 (hypoxanthine phosphoribosyltransferase 1)
- HSPA14 (heat shock protein family A (Hsp70) member 14)
- IGKC (immunoglobulin kappa constant)
- KRT15 (keratin 15)
- LBR (lamin B receptor)
- LTF (lactotransferrin)
- MAD2L1 (mitotic arrest deficient 2 like 1)
- MCAM (melanoma cell adhesion molecule)
- MCM10 (minichromosome maintenance 10 replication initiation factor)
- MCM2 (minichromosome maintenance complex component 2)
- MCM3 (minichromosome maintenance complex component 3)
- MCM4 (minichromosome maintenance complex component 4)
- MCM5 (minichromosome maintenance complex component 5)
- MCM6 (minichromosome maintenance complex component 6)
- MELK (maternal embryonic leucine zipper kinase)
- MYBL2 (MYB proto-oncogene like 2)
- NCAPG (non-SMC condensin I complex subunit G)
- NCAPH (non-SMC condensin I complex subunit H)
- NEK2 (NIMA related kinase 2)
- NR3C1 (nuclear receptor subfamily 3 group C member 1)
- ODC1 (ornithine decarboxylase 1)
- OIP5 (Opa interacting protein 5)
- PAICS (phosphoribosylaminoimidazole carboxylase and phosphoribosylaminoimidazolesuccinocarboxamide synthase)
- PBK (PDZ binding kinase)
- PHGDH (phosphoglycerate dehydrogenase)
- PLK1 (polo like kinase 1)
- POLD2 (DNA polymerase delta 2, accessory subunit)
- POLE2 (DNA polymerase epsilon 2, accessory subunit)
- PRC1 (protein regulator of cytokinesis 1)
- PRPS1 (phosphoribosyl pyrophosphate synthetase 1)
- PSPH (phosphoserine phosphatase)
- PTGES (prostaglandin E synthase)
- PTTG1 (PTTG1 regulator of sister chromatid separation, securin)
- RANBP1 (RAN binding protein 1)
- RFC3 (replication factor C subunit 3)
- RFC5 (replication factor C subunit 5)
- RGS1 (regulator of G protein signaling 1)
- RPA3 (replication protein A3)
- RRM1 (ribonucleotide reductase catalytic subunit M1)
- RRM2 (ribonucleotide reductase regulatory subunit M2)
- S100A9 (S100 calcium binding protein A9)
- SHCBP1 (SHC binding and spindle associated 1)
- SKP2 (S-phase kinase associated protein 2)
- SNRNP25 (small nuclear ribonucleoprotein U11/U12 subunit 25)
- SORD (sorbitol dehydrogenase)
- SPAG5 (sperm associated antigen 5)
- SRM (spermidine synthase)
- ST3GAL5 (ST3 beta-galactoside alpha-2,3-sialyltransferase 5)
- SUB1 (SUB1 regulator of transcription)
- SUV39H1 (SUV39H1 histone lysine methyltransferase)
- TIPIN (TIMELESS interacting protein)
- TK1 (thymidine kinase 1)
- TMPO (thymopoietin)
- TPX2 (TPX2 microtubule nucleation factor)
- TRIP13 (thyroid hormone receptor interactor 13)
- TTK (TTK protein kinase)
- TUBG1 (tubulin gamma 1)
- UBE2C (ubiquitin conjugating enzyme E2 C)
- VRK1 (VRK serine/threonine kinase 1)
- ZWINT (ZW10 interacting kinetochore protein)
